Myt1 Attenuates Inhibiting Retinoic GSE128054 1
Homo sapiens, Enrichr library RNAseq Automatic GEO Signatures Human

Study: GSE128054
Set type: genes differentially expressed between conditions of a GEO RNA-seq study

Up-regulated or higher (250):
AAK1, ADCYAP1R1, ADM, AFF2, AGPAT5, AGPS, AKNA, AKR1C2, ANK2, ANKH, ANKLE1, ANKRD46, ANO6, AOX1, ARFGEF1, ARMC6, ASCL1, ASNS, ASPH, ATCAY, AZIN1, BACH2, BRCA1, BTN1A1, C7,
CA10, CADPS, CCDC3, CCND1, CD200, CEP44, CHEK1, CHMP7, CHORDC1, CIRBP, CLMP, CMBL, CNTN1, CNTN2, COL12A1, COL4A2, CORIN, CPNE3, CSRNP3, CTHRC1, CYP51A1, CYRIB, DCN, DDIT4, DDX25,
DHFR, DKK1, DKK2, DNAH2, DNAJB1, DNM3, DPT, DPYSL2, DUSP16, DUSP6, DYNLL2, EDNRA, EEIG2, EFR3A, EGFLAM, EIF4E3, ELAVL1, ELAVL3, ELMO1, EMB, ENG, EPHA5, ETV1, F2R, FABP5,
FAM110B, FAM168A, FAM169A, FAT1, FBN2, FBXO25, FEZ1, FIGN, FMN1, FREM1, GABRA4, GALNT13, GDAP1, GDF15, GDF6, GFRA2, GPAM, GPC3, GRIA2, GRIK4, GRIN1, HDAC9, HEY1, HLA-DOA, HLF,
HMBOX1, HMGCS1, HPCAL4, HRH3, HSP90AA1, HSPA12A, ID4, IFT70A, IFT70B, IGFBP3, IGFBP7, INPP5F, INTS2, ITM2A, ITSN2, JAZF1, JUND, KBTBD11, KIF5C, KLHL5, KRT17, LDLR, LGI1, LIFR, LINC00680,
LINC02693, LIX1, LONRF2, LPGAT1, LUM, LYN, MACIR, MCM4, MELTF, MICU3, MLLT1, MMP11, MSN, MTDH, MTSS1, MUC4, MYCN, MYO5A, NAPB, NBEA, NCAM2, NCOA2, NCR3LG1, NDRG1, NDUFB4,
NEGR1, NEUROD1, NFIC, NGFR, NKD1, NLGN1, NR0B1, NSG1, NTM, NUP62CL, P2RX3, PAK3, PARP8, PBK, PDE11A, PDK1, PHACTR1, PHACTR2, PITX1, PKIB, PKP2, PLCE1, PNMA2, POTEF, PROK2,
PRR16, PTDSS1, PTGER3, PTX3, RAB2A, RIOX2, RNF175, RNF217, RORB, RRM2B, RSPO4, SAMD5, SARAF, SASH1, SC5D, SCG2, SCN3B, SDC2, SDCBP, SEMA3C, SGK1, SH2D3C, SHC3, SHD, SLC1A2,
SLC44A1, SLC6A8, SLC7A11, SLCO5A1, SLIT1, SLITRK6, SNAI2, SORBS1, SORL1, SPARC, SPOCK2, SPRY1, SQLE, ST3GAL1, ST6GAL2, STMN4, SUSD5, SYNE1, SYT6, SYT7, SYTL4, TBX3, TDO2, TES, TEX15,
TFAP2B, THBS2, TMEM132E, TMPRSS15, TMTC1, TMX4, TNKS, TPM4, TRIM16, TRIM16L, TRIM25, TRMT9B, TSPAN2, TWIST1, UBXN2B, VCAM1, VEGFA, VIP, VSTM2A, VTA1, XBP1, XKRX, ZDBF2, ZHX1, ZNF704

Down-regulated or lower (250):
EMC10, NRCAM, DBX1, PRSS23, PHLDA1, CCN1, RARA, EYA4, VGF, EPN1, FAT3, CRABP2, CHST15, PLXND1, NFIA, PCDH8, MT-CO2, THSD7B, MMP2, KCNT1, ARGLU1, CALM3, PPP2R1A, LENG8, TPBGL,
PDE2A, COTL1, TPT1, EML6, ABCB1, RHOC, PXDN, TGM2, SLC18A1, PLCXD3, ISOC1, LGALS1, PLXNA2, CSDC2, NRP1, LRRC55, CACNA1H, SNRNP70, FRAS1, PCDHGC3, CACNG7, AP2S1, SIPA1L2, LAMP1, CPT1C,
ADAM12, PTPRG, PPP5C, TRIM28, ZFPM2, ACTB, TSHZ2, SOX9, MEGF11, TAGLN, LZTS1, APLNR, OAS1, MDFI, PDE3A, SST, ARVCF, SSTR1, RHOU, FLNA, WLS, PRRX1, NTRK1, L1CAM, QSOX1,
NAPA, ATP1A3, KCNQ2, LAMA5, KCNK10, MDGA1, CNTFR, SERPINE1, GPR22, TBX2, RBFOX3, ANO4, PTPRU, PRICKLE1, WASF3, LINGO4, CEMIP, SSBP2, SHC1, RPS16, GLI2, ATP2B4, KLF7, TENM3, FOXN4,
RIMS3, RPL18, CPT1A, BEND4, MEGF8, ACTG1, CACNG8, PRKCA, FZD7, AGBL1, SESN3, ZIC5, PROX1, ROR2, TNR, NCAN, ACVRL1, NOVA2, PTPRF, RPS11, ATP11A, TPM1, TMEM145, ALCAM, PLAT,
EIF3K, EPAS1, AHNAK2, ITGA3, TGFBI, SERPINH1, POMP, FBL, MYRIP, SCUBE1, RGS10, RPS19, ADRA2C, FAM163B, IFI16, SLC6A2, ANXA1, GPI, EEF1A2, GASK1B, NNAT, EFNB2, CRIM1, ADAMTS7, BNC2,
PLXNA4, BAHCC1, ASS1, DBH, CELSR2, LTBP4, LAMC1, CHRNB4, ZNF385A, NOP53, SYMPK, CXCR4, SEMA3A, NOTCH3, YBX1, ECE1, CHRNA3, FLNC, RALYL, FTL, ADAMTS19, NKX6-1, VIM, NUCB1, ANXA2,
RUVBL2, ACE, BCHE, BEGAIN, NPW, NSMF, DLK1, DCX, COX6B1, RASA3, RELN, APP, TPBG, TEAD2, RASGRP1, MARCHF4, RPH3A, SCRT1, CXCL12, AKT1S1, RIMS4, COL5A1, APLP1, ABTB2, RPL28,
RGS16, CASZ1, NFATC4, COL22A1, ECH1, RPL13A, TNIK, TMC6, FN1, ZIC2, PPL, CDH4, KIRREL1, SULF2, PSAP, CIC, SEC31A, AP2A1, RPS5, DPYSL3, PLEKHA4, RP11-903H12.5, ADGRB2, PRMT1, GRIK3,
LPCAT2, IGF2, KDM5B, SELENOW, ARHGAP35, BLCAP, IGSF9B, SDK1, GAS6, SCGN, PCDH9, C1QTNF3-AMACR, PTPRO, RHOB, MYH9, ARHGEF17, ERF, ODAM, PMP22, GLB1L3, NDUFA3, PARM1, BMF, LTBP1, PROM1
